Organism: Homo sapiens
Source: Harmonizome dataset LINCS L1000 CMAP Chemical Perturbation Consensus Signatures
Set type: small molecule perturbation
Association: gene-small molecule associations by differential expression of gene following small molecule perturbation
Measurement: gene expression by L1000 assay

Increased expression (3):
- MAMLD1 (mastermind like domain containing 1)
- NFATC3 (nuclear factor of activated T cells 3)
- NR3C1 (nuclear receptor subfamily 3 group C member 1)

Decreased expression (4):
TUBB6 STAP2 PRKCH PCNA

Gene list: BRD-K85393955
